# K562_Azacitidine_10nM_24h

Organism: Homo sapiens
Source: Harmonizome dataset Sci-Plex Drug Perturbation Signatures
Set type: drug perturbation
Association: gene-drug perturbation associations by differential expression of gene following drug perturbation
Measurement: gene expression by RNA-seq

Azacitidine 10nM perturbation in K562 cell line at 24h timepoint (Sci-Plex)

Increased expression (500):
SLC25A37, TFRC, PRKCB, ST6GAL1, YES1, PI4KA, SIK3, RUNX1, PEAK1, HIP1, PUM1, ZNF431, SEPTIN6, CENPF, USP15, MED13, ZCCHC7, PSMD14, SAMSN1, CMIP, SETD5, ABCC4, SNX9, COP1, OLA1,
NSMCE2, CHD9, GRB2, FAM222B, ASPM, RBM39, ADAM17, RIPOR3, CREBBP, FAM178B, RAB10, CUX1, CPEB4, RAB8B, TNFAIP8, UBR5, KMT2A, MTDH, PTPRJ, ZMYND8, LARP1, PICALM, ST3GAL2, FBXO11, TOP1,
PHIP, BRWD1, EPB41, MEIOB, PCSK6, WDR44, LARP4B, FOXK1, LAPTM4B, ENOSF1, RC3H1, MCAM, MED15, KANSL1, BCR, NSD2, FTL, SAE1, PDS5A, PLD3, CEP350, GMPR, THRAP3, NKTR, CTCF,
SRPK1, KSR1, NLRP1, KRT8, FAM13A, DNAJC6, SAMD4A, CAMTA1, DDX56, PIK3CB, CLASP1, LONP2, PPP4R1, AP3M1, ABL2, NDC1, FHIT, ZDHHC14, MBNL2, PLEKHA5, DDX39B, HNRNPC, MYSM1, SRRM2, RBM15,
WDR26, FBXL20, KIF5B, DENND4A, MINK1, HERC1, RPSA, MTHFR, PCCA, NECTIN2, TFDP2, PCBD2, RESF1, FAM133B, FRMD4A, BOD1L1, ADAM10, CMC1, CDK6, HNRNPD, SMURF2, B4GALT5, ATP11B, SP3, PABPC1,
SCAF4, DHX36, NOSTRIN, FAM117A, NAA11, TANGO2, BCLAF1, UIMC1, PRKAR1B, DIAPH1, TBC1D22B, RPS21, FNBP4, ADAMTSL4, SMG1, USP34, BTBD9, HIBCH, GOLM2, SREBF2, TXNIP, ATG7, MACO1, HSP90B1, CENPE,
CYB561, DLGAP4, SRRM1, LBR, STAG2, TET1, ELAPOR2, TCERG1, NBR1, TBC1D23, TRIM44, SNRNP70, NFATC2IP, ASH1L, CAB39, RNF145, TAOK3, SMC6, DCAF7, GSPT1, SKIC3, NR2F2, TTC3, CPSF7, G3BP2,
NSRP1, RAD51B, KIF20B, LARS2, UBE3D, AKAP9, GABRG3, ABCC5, RYBP, PAFAH1B2, KIF2A, PRAME, RPS8, SSH1, YTHDF3, AGPAT4, STRBP, ACVR1, PTBP1, SH3BGRL, TUT4, RIOK3, SACK1D, URB1, KEAP1,
RHPN2, TSEN2, FRYL, DDX17, ARIH2, GEN1, CCDC32, ATXN7L1, TET3, PMM2, HMBS, ATG5, MED23, SUGP1, MOB1B, ARID2, MRPS5, PANK3, ATP11A, GDI2, SACK1A, UBE2D3, RNF214, ZMYM2, VCP,
MAP3K7, MAN1A1, AGK, ZEB2, NUP160, XXYLT1, RTN3, CTNNB1, XRCC5, USP14, ZMAT3, SEC31A, MICAL2, VPS13C, MIGA1, BLVRB, NOL11, CORO2A, KYAT3, CREB5, FAXDC2, TASOR2, NUP205, SET, GOLGA4,
STT3A, GFOD1, ANP32A, GATA2, TUBD1, RAB31, MTERF3, SSR2, TFPI, MTHFD1L, XIAP, COLGALT1, ABI1, TBL1X, CPSF6, STAU1, PCMT1, BMPR2, ZBTB44, UBE2E3, LRRC4B, KMT2C, COA1, AUH, ADGRE2,
PPM1B, MARK2, UBN1, RPS6, EPHB4, WEE1, BCAS3, SRMS, ZNF169, PRPF38B, PRPF40B, OSBPL8, YDJC, SNX4, TRIM25, PDE4A, CSNK1A1, LMTK2, CKAP5, TXN2, NADK, SIL1, EPRS1, CPPED1, RHCE,
SATB2, BTAF1, STMN1, LATS1, NUBPL, GATAD2A, PALB2, LPIN2, KDM6A, TP53BP2, FARSB, GLYR1, CUL5, LPGAT1, USO1, EVL, HDGFL3, PHKB, KIAA0319L, ZNF789, POM121C, FOXJ3, APLP2, TALDO1, SLC2A13,
ELP2, ICE2, IMMT, TPM4, PHB2, MYO19, MARCHF8, LMAN1, SMARCA2, ZNFX1, QSER1, HSPD1, RPF2, CTCFL, TMPO, CBL, UBE2K, MIA3, PARD6B, SLC3A2, SMG7, TMEM267, TRIM37, KDM5B, RSRC2,
STON2, MED4, CLSTN1, MTOR, CCNT2, CPQ, JAK2, MBOAT7, SENP1, CLASP2, GNB1, DCUN1D4, CHST11, LRP10, PSME4, IGF1R, HMGA1, CBFB, SEC62, PPP4R2, KLHDC4, TMOD1, SLC36A1, SLC20A2, SLC9A1,
ARHGAP1, NPR2, EIF3L, PPP3CB, KHDRBS1, FANCL, MZT2A, RHEB, BBLN, CSDE1, STIM1, TAF4B, ATP1A4, NBAS, UBC, TNFRSF1B, RAPGEF2, PDIA3, RAP1B, MICU1, DNAJC21, C1orf159, SNX1, RBM25, NEK1,
DEGS1, CDK12, HNRNPH1, RNF115, FLVCR1, SEC16A, ATP13A3, ATP6V0E1, PPP1R14B, GMDS, SEM1, KMT2E, NCAPG, ANKRD36C, RBBP8, SPPL3, JMJD1C, MON2, POLR3G, ZFR, RBSN, CARNMT1, ADGRL1, PPIL4, TXNDC11,
SWI5, PIGU, POLR1B, NRF1, CYTH1, GPBP1L1, TTL, SLC20A1, PCNT, DTD1, LIMS1, ADIPOR2, ZNF644, STXBP5, NUP107, RPS6KB1, LTBP4, ELOVL6, PUDP, SPIRE1, FBXO9, CEP192, RALGAPB, PTK2B, PPP2R5C,
TYMS, STK4, RSF1, GEMIN5, SUPT6H, TMEM120B, EZH1, GIGYF1, TAB3, RILPL2, GAN, VAV1, PLCB1, MRRF, MSI2, ARL6IP1, RPN1, CREB3L2, ENPP3, PAPOLA, ATXN7, PFN1, ICAM4, XPR1, NCOA6,
AMFR, NAA15, RUSF1, BICRAL, GRSF1, DNAJB1, SLTM, SMG5, FAM120A, AIRIM, PRKRA, USP42, DPP8, DNM1, ENOPH1, GOLGB1, YTHDF2, TARS1, CERT1, RPL6, ZSCAN12, NDUFV1, MAPKAPK2, NOP56, SMAP1

Decreased expression (500):
ARL15, ZFPM2, PRKCA, PLCL1, AIG1, ENO1, MACF1, MYO1D, HECTD4, ABL1, PSMA1, AGAP1, RABGAP1L, BRIP1, SOS1, ANKRD11, ANK3, IMMP2L, ACACA, CCDC88A, KDM2A, ANTXR2, LDLR, MAP4, HSP90AA1,
MED13L, ARHGAP24, RPS11, ELF2, PHF21A, SCN9A, ARHGAP18, CENPP, RERE, CALN1, SSBP2, ARID1B, ESRRB, TRIM24, CALR, AK1, SCFD2, LRBA, KHSRP, NAP1L1, CDC27, MUSK, FOXK2, SLC39A11, RPLP1,
FAM193A, NCKAP1, SRPK2, PPP6R2, RAB3GAP1, LRP12, PRKCSH, SLC25A21, VCL, HSPG2, SMARCA4, GAPDH, ASPH, GNAQ, POU2F1, NR3C1, HDAC8, TNIK, SND1, RPLP0, NRDC, FGF13, PTPRA, UBR3, TNRC6B,
AGPAT3, PIAS1, FDFT1, MYO9B, ATP2B1, USP32, HADHA, NFE2L2, DOCK8, SMIM44, DENND1A, ZRANB3, MDN1, PAFAH1B1, GON4L, MEF2C, RPL29, ZFAND3, FDPS, EML4, TMOD3, PHACTR2, RHBDD2, CDC42BPA, AFG2A,
H3-3B, ACTN4, GFPT1, STAU2, PRKDC, GAB2, CNTNAP2, RPRD2, CNKSR3, RPL30, RBM6, WRN, USP47, FAF1, CTNNA1, PARD3B, RSL24D1, KNL1, FAM13B, THADA, ATP2A2, BACH2, CBFA2T2, SLC2A3, PGPEP1,
PTBP2, NFAT5, RPTOR, PRKAR2B, UBR1, FBXL13, DOCK11, SCARB1, DLG1, MGA, ADGRV1, SENP7, RPL15, PPP2R5A, CBFA2T3, STYXL1, EHMT1, PDZD8, MBNL1, AGO2, TUBB4B, PRPF6, ABCF1, NFYC, EIF4G3,
GSE1, TRPM7, MBOAT2, TNKS, LOC112694756, TENM1, PPM1H, PTPRS, AP3B1, TYW1, TRPC4AP, TANK, RAB3GAP2, INVS, CCNI, PPARD, TPST2, ANAPC1, MYCBP2, HSPA5, UVRAG, TCF12, NUP155, PNISR, SIPA1L3,
INTS9, ATRX, TSLIG1, SFMBT2, PTPRB, TGFBR3, RPS18, COX8A, NUCB2, SQLE, RB1, EEF1D, ZNF124, CCSER2, TRIM56, CDKAL1, MCU, ARHGEF2, RNGTT, MAML2, GLG1, SEC24D, TRAP1, NR6A1, ITFG2,
ATG10, PMS1, FKBP5, TUBB, HLCS, NLK, SCAF11, NCAPG2, DYNC1H1, RPS5, EPC1, OSBPL9, PPP1R9B, NCOA4, PPM1G, RICTOR, H3C4, PLEC, SMARCC1, CCT8, EZH2, ATP2A3, HNRNPR, EEF2, SUGP2,
CEP85L, IKZF1, P4HB, GLUL, PHF14, PPIL2, KCNQ5, NT5C2, PTGES2, PITPNA, RCC1, ST3GAL3, TUBA1B, TNRC18, UBR4, EIF2S2, CD53, SRSF4, YLPM1, PNKP, NCOA7, NUMB, SEMA4B, NPM1, WDR33,
PDXK, AGPAT5, CS, HADHB, LUZP1, MEIS2, TLE5, ZNF292, RCC2, AOPEP, VPS45, GPATCH1, ZNF367, PPP1R21, CHKA, MAML3, RPL18, HDGF, NDFIP1, MTCL2, ATAD5, ACBD3, RLF, PHC3, PPP1CC,
RAPGEF1, NCOR2, CNOT10, ATAD2B, KDM5A, FASN, FAM171A1, LYN, OTUD7B, COPA, TRPS1, STAT2, INPP5B, TOMM20, ACSS2, PPIP5K2, TMEM41A, VAPA, ABHD5, NUP210, BRAF, SSBP3, NPRL3, UTP20, UTRN,
VAC14, WASF2, SLC38A6, UBTF, DSG2, NSD3, ORC5, CCDC18, DNAJC3, INTS3, KIAA1328, NMU, BAZ1B, BDP1, PARK7, TRAPPC12, CORO1B, UQCRH, PKM, RPL7A, ARL6IP6, JAK1, YIF1B, H2BC8, TCF7L2,
RPS19, EGLN1, TTC17, SOX6, RAB33B, UGP2, POLR2J3, DKC1, CUL3, ZFYVE9, EDARADD, SESN2, RNF157, OIP5, LYRM7, TP53BP1, RPL28, CLIC1, COG5, FIRRM, PHTF2, TMEM209, RPS17, ZNF326, NFIA,
SPAG9, CALCOCO2, TRAPPC8, PLCD1, EIF3H, ELOF1, STARD3, GFOD2, RFC2, RNF213, PSMC2, SDHB, NAV1, GPC5, NUSAP1, ARHGAP15, ERC2, ADGRE5, CWC27, CTBP2, ETF1, FANCI, VPS13D, DAXX, RNF138,
DAND5, RABEP2, PSME3IP1, ASF1B, HOOK3, ZNF623, TCF3, DDIT4, GDNF, KIF14, RBM17, NUDC, PDXDC1, ASCC1, LMBR1L, TBC1D22A, PTBP3, RPS23, SFPQ, RACK1, ELOVL5, RB1CC1, CTNND1, PIR, DNAJC1,
SERF2, KAT6B, APRT, GART, MCPH1, ARHGEF11, USP36, RAD21, RPL7L1, RABL6, PHYKPL, IP6K1, PTH2R, CTSH, TMEM116, MDH2, TRIM4, MFSD12, GABRE, PIP4K2B, TULP4, H2AC6, SLC35F5, CTSC, CCNB1,
RPAP1, POLA1, CIAO2A, DROSHA, MED24, PDS5B, CLOCK, LLGL2, TRPC1, PIP5K1C, HAUS6, MYO6, WDR45, CARD11, GGA2, SFXN5, BMP2K, SCAI, CYP20A1, ARHGEF12, DDOST, HDAC7, CLIP2, HBS1L, ATP6AP1,
PITPNB, PRKD3, STARD4, TUBA1C, SNX13, NIPA1, KNOP1, BTBD2, COX5B, CAPRIN1, LIMA1, ACTR2, THAP4, DNAH8, RPS14, ING5, RPRD1A, ASH2L, LCOR, AVL9, TTC28, SETD2, CBX5, ANKRD27, SIRAL2,
EXT2, MYH10, RPS2, SHPRH, AGO4, DTL, PRDX5, SPATA17, MIURF, SSR1, DUSP16, FAAP20, DAPK1, ING3, DIAPH3, MAP2K2, RNASEK, RFX3, SEL1L3, GAPVD1, ATIC, BLOC1S6, TLN1, RIC1, PPP2R3C
